BRD-K36354764_-666_MCF7_24.0_h_10.0_um
Homo sapiens, Harmonizome dataset LINCS L1000 CMAP Signatures of Differentially Expressed Genes for Small Molecules

Set type: small molecule perturbation
Association: gene-small molecule associations by differential expression of gene following small molecule perturbation
Measurement: gene expression by L1000 assay

Increased expression (71):
- 1060P11.3
- ABHD4 (abhydrolase domain containing 4, N-acyl phospholipase B)
- AKR1C1 (aldo-keto reductase family 1 member C1)
- AKR1C2 (aldo-keto reductase family 1 member C2)
- ALDH2 (aldehyde dehydrogenase 2 family member)
- ALDH3A1 (aldehyde dehydrogenase 3 family member A1)
- ANXA1 (annexin A1)
- APOD (apolipoprotein D)
- ASNS (asparagine synthetase (glutamine-hydrolyzing))
- ASPH (aspartate beta-hydroxylase)
- BDNF (brain derived neurotrophic factor)
- CAPN2 (calpain 2)
- CBR3 (carbonyl reductase 3)
- CCL19 (C-C motif chemokine ligand 19)
- CCL5 (C-C motif chemokine ligand 5)
- CCND2 (cyclin D2)
- CES1 (carboxylesterase 1)
- CHI3L1 (chitinase 3 like 1)
- CLU (clusterin)
- CSGALNACT1 (chondroitin sulfate N-acetylgalactosaminyltransferase 1)
- CST3 (cystatin C)
- CTSL (cathepsin L)
- CYP1B1 (cytochrome P450 family 1 subfamily B member 1)
- DRC9 (dynein regulatory complex subunit 9)
- DUSP4 (dual specificity phosphatase 4)
- EPHX1 (epoxide hydrolase 1)
- FN1 (fibronectin 1)
- FOSL1 (FOS like 1, AP-1 transcription factor subunit)
- FSCN1 (fascin actin-bundling protein 1)
- FTL (ferritin light chain)
- GABARAPL1 (GABA type A receptor associated protein like 1)
- GADD45A (growth arrest and DNA damage inducible alpha)
- GCLC (glutamate-cysteine ligase catalytic subunit)
- GCLM (glutamate-cysteine ligase modifier subunit)
- GPR171 (G protein-coupled receptor 171)
- GZMB (granzyme B)
- HMOX1 (heme oxygenase 1)
- HOPX (HOP homeobox)
- HSD11B1 (hydroxysteroid 11-beta dehydrogenase 1)
- HSPB8 (heat shock protein family B (small) member 8)
- HTATIP2 (HIV-1 Tat interactive protein 2)
- IKZF1 (IKAROS family zinc finger 1)
- KLHL21 (kelch like family member 21)
- KRT7 (keratin 7)
- KYNU (kynureninase)
- LMO4 (LIM domain only 4)
- LTF (lactotransferrin)
- MAMLD1 (mastermind like domain containing 1)
- MAP4K4 (mitogen-activated protein kinase kinase kinase kinase 4)
- ME1 (malic enzyme 1)
- NKG7 (natural killer cell granule protein 7)
- NPC2 (NPC intracellular cholesterol transporter 2)
- NQO2 (N-ribosyldihydronicotinamide:quinone dehydrogenase 2)
- P4HA2 (prolyl 4-hydroxylase subunit alpha 2)
- PIR (pirin)
- PLPP3 (phospholipid phosphatase 3)
- PSAT1 (phosphoserine aminotransferase 1)
- PTGES (prostaglandin E synthase)
- RAP1GAP (RAP1 GTPase activating protein)
- RHOF (ras homolog family member F, filopodia associated)
- S100P (S100 calcium binding protein P)
- SLC3A2 (solute carrier family 3 member 2)
- SLC7A11 (solute carrier family 7 member 11)
- SMOX (spermine oxidase)
- SPINT2 (serine peptidase inhibitor, Kunitz type 2)
- SPP1 (secreted phosphoprotein 1)
- SQSTM1 (sequestosome 1)
- TGFBI (transforming growth factor beta induced)
- TXNRD1 (thioredoxin reductase 1)
- UCHL1 (ubiquitin C-terminal hydrolase L1)
- ZNF292 (zinc finger protein 292)

Decreased expression (62):
AKR7A2, AKR7A3, ARMCX1, ASCL1, BCHE, C7, CALD1, CAST, CHGB, CLDN3, CPE, CRABP2, CXCL14, DNAJC12, EFNB3, EMP2, ESR1, FBP1, FCGBP, FILIP1L, FRZB, GJA1, GUCY1A1, HOXB2, HSPA8,
ID3, IFI6, IGFBP5, IGL, ITM2C, JCHAIN, LRIG1, MARCKS, MEIS2, MXRA5, MYB, MYH10, NHERF1, NSG1, PEG10, PLAT, RAB38, RARRES2, RGS10, RGS5, ROBO1, SALL2, SDC2, SELENOP, SMARCA1,
SPDEF, SPINK1, SPON2, SULF1, THBS2, TIMM9, TMSB15B, TMT1A, TRIM2, TRPS1, TXNDC9, XBP1
